Organism: Homo sapiens
Source: CM4AI KOLF21J CRISPRi Gene Perturbation Atlas, Harmonizome

Up-regulated genes (327):
PRSS3, APOA1, GGTA1, MMP28, EMILIN3, TMEM270, BATF3, CCDC71, KLHL32, HMX2, LHX8, PPRC1, SPTLC1, ZNF14, PDZD7, RAB32, ADRA2B, ZNF627, ALPK2, OPN1SW, TCF24, BTN3A3, ANKRD10, FCER1G, GPRC5A,
CFAP74, MOB3C, NHSL1, ADAM12, TEP1, CRTAP, DEFB134, ZNF572, SSPN, IL21R, TACC1, CLUL1, INTS11, SCRN1, ANKRD61, ZFAND4, C7orf25, GDPGP1, TDRD7, SRL, GNG8, SLC27A2, PHYHD1, LEAP2, PCED1A,
DEPP1, KCNA3, ZNF624, MCOLN2, FSCN3, TNR, CCDC17, RCN2, RUFY4, ZNF772, CCN1, ILDR1, TMEM121B, SFN, CR1, ADGRG3, ADGRD2, SLC22A16, VPS9D1, MYLK3, TMEM125, KY, NOTCH2NLA, ELAVL3, ID4,
MAP3K14, GALNT16, KCNJ8, TSBP1, RALGAPB, HCRTR1, GARIN2, PRR4, ZNF609, FGF23, ARMCX6, ZNF25, ACSM3, CAPN3, FANK1, ZBTB47, RGCC, LHX4, CALCA, SHISA7, SPMIP3, GNRH1, ZNF320, RAMACL, RGS9,
CCNI2, FOS, GATA2, FNDC4, ARAP2, RNF111, KCP, RAMP3, SLC12A5, SLC5A3, HCRT, GAGE10, ALS2CL, PLD6, HOGA1, CTF1, TPSB2, ZFP92, FGF22, SLCO2A1, TGM1, PM20D1, ALPK1, SEMA4F, MST1R,
NHLH1, INCA1, TNFSF13B, GDF3, NAA80, SOX30, PANK4, FCSK, TEX52, CH25H, LAT, PDE1B, AP1M2, CYP46A1, CTSO, FGFR1, DHRS13, VSIG10L2, LIMK2, SPATC1, JAK3, ZBTB1, PPM1M, ENPP2, SIX3,
JAM2, TMEM79, SNAP25, LEKR1, IRF4, GRHL1, ODAD4, ADAMTS5, H2AC6, UPK1B, EXOC3L2, RHPN1, CABCOCO1, NIPSNAP3B, SEL1L2, TMEM114, HLA-DRA, DLX6, ROCK2, NOS2, ABCA12, DNAH7, FBLN1, CYP11A1, SLC4A9,
CFAP90, ZNF582, P2RY12, KIFC1, NPAS2, GPR149, AHNAK2, SLA2, COX4I2, CETP, SLC25A34, ACTR8, ZNF821, AURKC, SCRG1, LHCGR, CYP4F22, HAP1, MESP2, CPTP, MATN4, CNR2, EIF4E, GTF2IRD2, ALDH1A1,
ETV7, RNF128, CLTRN, CHD1L, RGS12, HMGCLL1, ZMAT2, RNASE4, TMPRSS11E, MEP1B, RAB40A, DLX5, PKP1, SLC9A5, GPR171, KCND1, SPATA2L, FOXJ1, MEF2A, TNFRSF19, EVI2A, LRRC55, COL5A3, NEFH, OR3A2,
RAD21L1, EPX, XIRP2, OLFML1, SMIM47, HS6ST1, RGPD6, HABP4, DES, ZAN, MMACHC, C12orf42, BDNF, PRKCE, ADH4, ZSWIM1, SLIT1, SPAG9, FOXR1, MYH11, GREB1L, GP6, DCST1, ITGB4, USP27X,
GSTT2B, TNFAIP6, RGS11, KDM7A, APBA3, GCNT7, SLC45A3, CYP2A13, CDH6, LCMT2, ARID5A, PSMB8, C19orf38, LIX1, P4HA3, COL8A1, VPS11, TEKTIP1, SUSD2, CPB2, PBX3, DERL3, NOTCH4, GCKR, IL4R,
CRIP2, ZNF711, HAS2, TRIM38, ADORA1, MXRA5, EVI2B, CALHM5, AMOT, KHDRBS3, CNPY2, PAK3, OPRL1, ERCC6, CACNA2D4, RUMY4, CPNE2, MAMLD1, HAMP, TMEM229B, OTX1, SNX31, JSRP1, MMP26, ABHD12B,
DAB1, EOLA1, BRINP2, ITGB2, TUBG2, PANK3, MAT1A, ZSCAN31, CNBD2, MINAR1, CARMIL3, LRRCC1, SCPPPQ1, CRYGD, C20orf203, SOWAHD, SSH2, CFAP157, SPTBN4, LIN37, RIBC2, PSCA, LIN28B, ARHGDIG, PSPH,
RAP1GAP, FGF8

Silenced gene: NARS1
